Organism: Homo sapiens
Source: Harmonizome dataset NIBR DRUG-seq U2OS MoA Box Gene Expression Profiles
Set type: drug perturbation
Association: gene-drug perturbation associations by differential expression of gene following drug perturbation
Measurement: gene expression by RNA-seq

Increased expression (16):
TIMM8B, RPL36A-HNRNPH2, VAPA, UBB, RPS16, ATP5F1E, NME1, NDUFB9, CCT7, RUVBL2, MRPL13, VRK1, CDC20, RPL11, APRT, MYL6

Decreased expression (1):
- RTL8A (retrotransposon Gag like 8A)

Set: AC-42-SI74_1uM
Dose=1uM, 1H-1,2,3-benzotriazol-1-yl N,N-dimethylcarbamate, Triacylglycerol Lipase (Hormone-Sensitive Lipase) Inhibitors targeting LIPC, LIPE, LIPG, LIPF (Novartis, 3250344)
Link: https://pubchem.ncbi.nlm.nih.gov/compound/3250344
